# Enoxacin-750 mg/kg in Corn Oil-Rat-Liver-0.25d

Organism: Rattus norvegicus
Source: Enrichr library DrugMatrix
Set type: genes differentially expressed in rat or human cells and tissues after a compound
Resource: https://ntp.niehs.nih.gov/drugmatrix/

Up-regulated or higher (340):
Aadac, Acaa2, Acadl, Acadm, Acads, Acox2, Acsl4, Adh1c, Adi1, Adtrp, Agxt2, Ahcy, Aif1, Ak3, Akr1c14, Akr1d1, Alg10, Apcs, Apoa1, Apoa2, Apoa5, Apoc1, Apoe, Arl1, Atp5f1d,
Atp5mc2, Atp5mc3, Atp5pb, Atp5po, Atp6ap2, Atp6v1c1, Atp6v1h, Baat, Babam2, Bckdhb, Bet1, Bola1, Bri3, Btf3, Bud31, Bzw1, C18h18orf32, C1h11orf58, C1h11orf98, C4bpa, Ca5a, Camk1, Carhsp1, Cbr4, Ccl6,
Cd1d1, Cd302, Cdc42, Cdo1, Cela1, Cept1, Cib1, Cideb, Cmc1, Cmpk1, Cope, Cops4, Cops9, Copz2, Cox14, Cryzl1, Csde1, Cstb, Ctss, Cxxc5, Cyb5a, Cyb5b, Cycs, Cyp1a2, Cyp2a2,
Cyp2c22, Cyp2c6, Cyp2e1, Dcxr, Dio1, Dnajc15, Uox, Dnpep, Dph3, Dram2, Dsp, Dynll2, Echdc2, Eif2s1, Enpp2, Erlin1, Fam98a, Fcf1, Fcgrt, Fkbp11, Fmo1, Fmo5, Ftcd, Furin, G0s2,
G3bp2, Gadd45gip1, Gamt, Gck, Gemin6, Glyatl2, Gnmt, Golga7, Grpel1, Gsta2, Gstm1, Gsta3, Gtf2b, Gys2, H1f0, Hacd2, Hacl1, Hadh, Hao2, Havcr1, Hbp1, Hp, Hpca, Hprt1, Hsd17b2, HSD3B,
Hsd3b7, Hspa8, Hspb8, Hspe1, Iah1, Idh3g, Ipo7, Itih4, Ivns1abp, Jagn1, Jtb, Kgd4, Khk, Pnp, Lamp1, Lias, LOC679725, Lrp1, Lrpap1, Ltap1, Macroh2a1, Marchf6, Mat2b, Mbl1, Mcee,
Mdh2, Micos10, Mpc1, Mpnd, Mrfap1, Mrpl11, Mrpl16, Mrpl28, Mrpl53, Mrpl9, Mrps12, Mrps16, Mrps23, Mrps31, Msl2, Mtarc1, Mtarc2, Mtch2, Mterf4, Myd88, Myo1b, Naxd, Ndufa10l1, Ndufa5, Ndufb10,
Ndufb11, Ndufb8, Ndufs7, Nedd8, Nit1, Nit2, Nme3, Npc2, Npm1, Nr1h4, Osbpl9, Ostf1, P4hb, Pah, Parl, Pbld1, Pccb, Pdcd6ip, Pdia4, Pemt, Pex39, Pfdn1, Pfkfb1, Pgam1, Pgrmc1,
Phb2, Phpt1, Pitpnb, Plrg1, Pnpla2, Polg2, Polr2f, Polr2g, Pop5, Ppa1, Ppie, Ppif, Ppp1cb, Ppp2r1b, Ppp2r5e, Prdx2, Prdx4, Prodh2, Psma1, Psma4, Psma6, Psmb10, Psmb7, Psmc2, Psmd6,
Psme1, Psmg1, Ptgr1, Pttg1ip, Rab11a, Rab17, Rab29, Rab3ip, Rab5if, Rarres2, Rbm25l1, Rcbtb2, Rdh11, Retsat, Rexo4, RGD1564906, Rnf181, Rnf5, Rnf7, Rpl10, Rpl10a, Rpl23, Rpp14, Rps10, Rps19,
Rps20, Rps6, S100a16, Samm50, Sar1b, Sc5d, Sccpdh, Scp2, Sdf2l1, Sdhb, Sds, Sec11a, Selenof, Selenop, Selenow, Sephs2, Serpina3c, Serpind1, Slc10a1, Slc25a20, Slc25a33, Slc2a2, Slc37a4, Slc66a2, Smim14,
Smim7, Snrnp25, Snw1, Snx3, Snx5, Spcs3, Srm, Ssna1, St3gal6, Stap2, Stt3b, Sub1, Sult1e1, Sult2a1, Tbca, Tbce, Tcp1, Tfrc, Thnsl2, Timcc, Timm13, Timm23, Tmed7, Tmed9, Tmem126a,
Tmem14c, Tmem256, Tmem50a, Tmem97, Tmlhe, Tpd52l2, Tprg1l, Tram1, Trir, Tsku, Tspan12, Ttc1, Ttc19, Tubb4b, Txn1, Txndc15, Tyrobp, Ube2b, Ube2f, Ube2v2, Ubl4a, Ufsp2, Ugdh, Ugt2b15, Unc50,
Uqcc2, Uqcrh, Urod, Uso1, Uxt, Vkorc1, Vps25, Vps29, Xylb, Yipf1, Yipf5, Yrdc, Ywhah, Zfand6

Down-regulated or lower (260):
Aadat, Abcb11, Abtb2, Acaa1b, Acadvl, Acly, Acox1, Acp3, Acsl1, Acss2, Acta2, Adipor2, Adora3, Adra2b, Agt, Akap4, Akr1a1, Alad, Alb, Aldh3a2, Aldh6a1, Amfr, Ang, Asgr1, Asgr2,
Asic3, Tat, Atp5f1a, Atp5f1c, Azgp1, Bach1, Banf1, Bsg, C1s, C3, C4bpb, Ca3, Capn15, Cavin3, Cd74, Ces1c, Cfi, Chst10, Cisd1, Comt, Copb2, Cp, Cpb2, Cr1l, Crot,
Cth, Ctsc, Cxcl12, Cyp2c11, Cyp2f4, Cyp3a18, Cyp3a23-3a1, Cyp4f6, Cyp51, Cyp7a1, Cyp8b1, Dapk1, Degs1, Depp1, Dgat2, Dnajc3, Dpys, Dstn, Dusp2, Ebpl, Ece1, Eci3, Enpep, Ephx1, Etfb,
F10, Faap24, Fabp1, Fabp7, Fads1, Fads2, Fah, Fahd2a, Fasn, Fbp1, Fbxo9, Fbxw5, Fetub, Fgb, Foxa3, Fth1, Fyttd1, Fzd5, G6pc1, Gars1, Gbe1, Gc, Gckr, Gdf15, Ghdc,
Gk, Glod5, Glul, Grhpr, Gstt3, Hadhb, Hhex, Hibadh, Hmga2, Hmgcs1, Hnrnpm, Hsd17b12, Hspa5, Hspb3, Ibsp, Id2, Ifrd1, Immt, Inhbe, Insig2, Irak1, Isca2, Itih3, Katnbl1, Kcna2,
Kdelr2, Kmt2b, Kti12, Ldha, Ldhal1, Lipc, Lman1, LOC120102456, Lypla1, Lypla2, Mag, Manf, Map2k5, Mgat3, Mgat4b, Mgst1, Mif, Mmp2, Mrps5, Mrps7, Msmo1, Msrb1, Mvd, Mxd4, Ndufs2,
Ninj1, Nipsnap3a, Nlgn2, Nme2, Nptxr, Nr1h3, Nrbp2, Nrep, Nsdhl, Nupr1, Orm1, Os9, Osgin1, Pabir1, Pacc1, Papss1, Pcbp1, Pck1, Pecr, Perp, Pgap6, Pgrmc2, Pigr, Pklr, Plg,
Pmvk, Pon1, Pon2, Popdc2, Ppm1f, Ppp1r3c, Ppp4r3a, Prdx1, Prelid1, Prph, Psma2, Psmb3, Psmd2, Psmd4, Psme4, Pts, Pxmp2, Rack1, Rai14, Rbm8a, Rbp1, Reep6, RGD1565157, Rida, Rnase4,
Rpl29, Rpl32, Rpl39, Rpl6, Rps15, Rps17, Rps3a, Rps8, Rpsa, Rrp7a, Sars1, Scn4a, Sdc2, Serpina3m, Serpina3n, Serpini2, Sert1, Shmt2, Sigmar1, Slc16a1, Slc25a30, Slco2b1, Slpi, Smad5, Smpd1,
Smpdl3a, Sod1, Son, Sparc, Stac3, Sult1a1, Sumo3, Swi5, Tacr1, Tgoln2, Tln2, Tm4sf4, Tmbim6, Tmem150a, Tmem205, Tmem248, Tnf, Tpsb2, Tpt1, Tsc22d1, Tspan31, Tst, Ugp2, Uqcrc2, Use1,
Vegfa, Vmp1, Vps51, Vrk3, Vtn, Ybx1, Ybx3, Zfhx4, Zfp36, Zfp36l1
